Ezh2 Center Somatic Transformation GSE45982 2
Mus musculus, Enrichr library RNAseq Automatic GEO Signatures Mouse

Study: GSE45982
Set type: genes differentially expressed between conditions of a GEO RNA-seq study

Up-regulated or higher (250):
Abcb1a, AF067061, Ago4, Akap1, Aldh18a1, Appbp2, Bcat1, Bltp3a, Cad, Calhm3, Cand1, Cand2, Canx, Cavin1, Cbx6, Ccar1, Ccdc6, Ccl22, Cd24a, Cd38, Cdc16, Cdc42bpa, Cdc42ep4, Cdca7, Cdv3,
Cfdp1, Champ1, Clec5a, Clk1, Clpb, Cluh, Cwc22, Dapk2, Dctd, Ddx39b, Dhcr24, Dhrs13, Dhx33, Dip2a, Dkc1, Dnajc8, Drosha, Dysf, Eef1d, Eif4e3, Eif4ebp1, Elovl6, Elp1, Eno1, Eno3,
Epm2aip1, Eprs1, Ergic1, Exo5, Fam114a2, Fam167a, Fanca, Fdft1, Fem1b, Fetub, Fkbp4, Flot2, Foxk2, Foxred2, Frrs1, Gaa, Gars1, Gas2l1, Gfm2, Gm2011, Gm21970, Gm29216, Gm4366, Gm5537, Gm5641,
Gm7666, Gm7935, Gm9531, Gnb3, Gnl3, Gpr179, Gpt2, Gspt1, Gtf2h3, Gtf3c3, Gtf3c4, Gtpbp4, Hadh, Hdac8, Hmga1, Hmgcr, Hmgcs1, Hmgn1, Hmgn5, Hspa4, Hspa9, Hspd1, Hycc1, Ifi44, Ifi44l,
Ifrd1, Ifrd2, Ighg3, Ipo4, Ipo5, Josd1-ps, Klf13, Klk4, Knop1, Ktn1, L1cam, Ldlr, Lig4, Limk2, Lrrc58, Lrrc59, Lss, Lyar, Man2a2, Mbnl2, Lpcat4, Mettl13, Morf4l2, Mreg, Mrpl39,
Msmo1, Mthfd1, Mtr, Mtss1, N4bp1, Naa15, Naa35, Nap1l3, Ndufa12-ps, Neil1, Nfe2l2, Nisch, Nkrf, Nle1, Myc, Nol9, Nop56, Nos1, Npepps, Npm1, Tec, Nrap, Nucleolin, Oas1a, Oas1g,
Oas3, Obi1, Oxct1, Pa2g4, Pabpc4, Pacsin1, Pals2, Pcgf6, Pdia6, Pdp2, Pebp1, Pfas, Pgm2l1, Pja1, Plac8, Plekhg1, Plxna3, Pmm1, Polr1b, Ppig, Ppm1e, Ppp1r10, Prmt2ip, Psmd7, Ptbp1,
Pum3, Rab3gap1, Rars2, Rbbp6, Rbm28, Reep2, Resf1, Rhox5, Rnpep, Rpap1, Rpf2, Rpia, Rpl31-ps9, Rpl36a-ps2, Rps2-ps10, Ruvbl1, Sarnp, Sbf1, Scd2, Sdad1, Seh1l, Septin5, Set, Sfxn1, Sgip1,
Sh2d2a, Shmt1, Slc11a1, Slc16a6, Slc1a4, Slc20a1, Slc39a6, Smyd5, Snap47, Snd1, Sorl1, Spart, Srl, Srm, St13, Stoml2, Strip1, Sv2c, Taf15, Tent5c, Tesl1, Tet3, Tfpi, Timcc, Tle3,
Tmeff1, Tmem97, Tnrc6a, Topors, Treml2, Trim25, Trim44, Trip13, Tsr1, Ttll12, Ubc, Uck2, Urb2, Usp10, Utp14b, Ybx3, Ywhae, Zbed4, Zfp266, Zfp280c, Zfp949, Zfp979, Zfr, Zmym3, Zswim5

Down-regulated or lower (250):
AC133103.1 Actg2 Adgre1 Adgre5 Ak8 Akap8 Akirin1 Aldh2 Amigo2 Ankrd13c Ankrd35 Ap1s2 Aqp4 Arhgap29 Arid5a Arl6ip1 Arpc5 Arrb2 Atosb Bcl2a1a Bcl2a1d Bend5 Bhlhe40 Birc2 Bivm
Cacnb4 Calcrl Caskin2 Ccdc162 Ccdc32 Cd164 Cd1d1 Cd40 Cd68 Cd70 Cd74 Cfh Cfp Clec4a1 Clic4 Coa5 Cox7a2l Csf2 Ctso Ctss Cybb Dab2ip Dach2 Cr2 Dennd3
Dmd Dnah5 Dusp1 Dusp4 Dusp5 Ebi3 Ell3 Emc10 Entpd5 Erp44 Etnk1 Evi2a Exoc2 Fabp7 Fam13b Fblim1 Fchsd2 Fcrl2 Fcrl5 Flrt2 Galns Gbp2b Gimap6 Gls Glul
GM26602 Gm42674 Gm4294 Gm5930 Gm7247 Gm7609 Gm8220 Gm8257 Gm8848 Gm9795 Gpm6b Gpr174 Gpr18 Gpr183 Gpr34 Gpr37 Gpr82 Grap Grap2 Grn Gsn Gypc H2-Aa H2-Ab1 H2-D1
H2-DMa H2-DMb2 H2-Ea H2-Eb1 H2-K1 H2-Ob H2-Q2 H2-Q4 Hapln1 Havcr1 Hexb Hgsnat Hip1r Hnrnpdl Homer1 Hpn Hydin Ifi27l2a Ifi47 Il10 Il12a Il1r1 Il5ra Irf8 Itm2b
Klrg1 Lacc1 Laptm5 Lcp2 Lgals3bp Lilrb4a Lilrb4b Lmo2 Lpcat1 Lrp10 Ly86 Lynx1 Maged1 Man1a Map1a Map2k6 Marchf3 Megf9 Mier1 Mims2 Mknk2 Mndal Ms4a6c mt-Nd3 Mt2
Myl12a Myo3a Myot Napsa Nbea Ndnf Nhs Nop53 Nox1 Nrg3 Nrp2 Ntaq1 Oat Olfml2b Pappa Pappa2 Pcp4 Phc1 Phf11d Phlda1 Pikfyve Plek Plekhm1 Plscr1 Poglut2
Postn Ppp1r9b Mbp Prss16 Cap1 Psmb9 Psme4 Pstpip1 Ptk2b Ptpn22 Rab29 Rapgef2 Rasal2 Rbm39 Reep3 Rel Rell1 Rgs14 Rhoh Rnasel Rps27 Rps27a-ps2 Rtf2 Rtl5 Rufy4
Samsn1 Samtor Sash1 Cd36 Sema5a Serp1 Sgpp1 Shisa5 Sirpa Slc12a6 Slc44a1 Slit2 Smpdl3a Snap29 Sp100 Sp140l1 Sp140l2 Sparc Spns3 Srpk3 Srsf11 St3gal1 St6gal1 Stap1 Stat3
Sting1 Rp2 Sytl3 Tcstv6b Tes Tgfbr2 Tiam2 Timp2 Tmem123 Tmem243 Tmem256 Tmem26 Tmem64 Tnfsf15 Tnip3 Traf1 Trp63 Ttc7 Twsg1 Txnip Vsir Wls Zdhhc20 Zfp207 Zswim6
